Gene set: BRD-K20807411
Species: Homo sapiens
Database: Harmonizome dataset LINCS L1000 CMAP Chemical Perturbation Consensus Signatures
Set type: small molecule perturbation
Association: gene-small molecule associations by differential expression of gene following small molecule perturbation
Measurement: gene expression by L1000 assay

Increased expression (93):
NSDHL, CDKL1, RAB27B, CRYBG2, INSIG1, CCL15, MSMO1, BPNT1, DHCR24, ADAM3A, OXSR1, ADRA1B, TNFRSF21, SEMA3D, ERG28, FDFT1, SOX1, KLHL1, SCD, TMPRSS11E, PLCH2, KIF26B, HMGCS1, CRCT1, MOCOS,
ALDOC, LDLR, PCLO, LIFR, FGF8, FDPS, KATNBL1, IDI1, CD79B, ST3GAL5, TGM3, STAG3, ETV2, SQLE, SLC26A1, AIM2, SLC5A12, TM7SF2, ARHGEF18, PHLDA2, CEP72, GABRB3, DDC, SLC25A17, FCRL2,
GLB1, RGS13, LOC100130331, PAX3, PANX1, TNPO1, BMP2, PLA2G15, TTC9, PVR, NRTN, RGS20, DGCR6L, TEX41, C1orf116, RPAIN, PAQR5, TGM1, CYP51A1, IDI2-AS1, SLC35F2, TBX1, EPO, MAP3K13, RHCG,
NMUR1, CTBP2, CDK3, SLC52A1, KYAT1, BFSP2, CCDC40, IL15, SREBF2, IVL, FEM1B, SLC30A1, TMEM156, ANKRD36BP2, CXCL9, TBX6, DHCR7, ALPI

Decreased expression (83):
- GNAS (GNAS complex locus)
- CYP27A1 (cytochrome P450 family 27 subfamily A member 1)
- RPL19 (ribosomal protein L19)
- TUBA1C (tubulin alpha 1c)
- TPT1 (tumor protein, translationally-controlled 1)
- TUBA1B (tubulin alpha 1b)
- RPS25 (ribosomal protein S25)
- RPS24 (ribosomal protein S24)
- RPS15 (ribosomal protein S15)
- RPL37A (ribosomal protein L37a)
- RPS4X (ribosomal protein S4 X-linked)
- CFL1 (cofilin 1)
- RPL31 (ribosomal protein L31)
- RPS10 (ribosomal protein S10)
- RPL27 (ribosomal protein L27)
- C11orf21 (chromosome 11 open reading frame 21)
- RPL38 (ribosomal protein L38)
- CNTNAP1 (contactin associated protein 1)
- DOK2 (docking protein 2)
- EEF1A1 (eukaryotic translation elongation factor 1 alpha 1)
- ATP5MG (ATP synthase membrane subunit g)
- RPL9 (ribosomal protein L9)
- RPL7A (ribosomal protein L7a)
- RPLP1 (ribosomal protein lateral stalk subunit P1)
- PLEKHB1 (pleckstrin homology domain containing B1)
- GGTLC2 (gamma-glutamyltransferase light chain 2)
- IFITM3 (interferon induced transmembrane protein 3)
- FNDC3A (fibronectin type III domain containing 3A)
- ATF2 (activating transcription factor 2)
- ZFHX4 (zinc finger homeobox 4)
- RPL34 (ribosomal protein L34)
- CNPY3 (canopy FGF signaling regulator 3)
- SERPINA4 (serpin family A member 4)
- RPS14 (ribosomal protein S14)
- MVB12B (multivesicular body subunit 12B)
- ARPC3 (actin related protein 2/3 complex subunit 3)
- ATP5F1E (ATP synthase F1 subunit epsilon)
- RPL32 (ribosomal protein L32)
- MAP2K6 (mitogen-activated protein kinase kinase 6)
- EIF3F (eukaryotic translation initiation factor 3 subunit F)
- RPL22 (ribosomal protein L22)
- ZNF217 (zinc finger protein 217)
- C9orf78 (chromosome 9 open reading frame 78)
- IFNA21 (interferon alpha 21)
- TMSB10 (thymosin beta 10)
- RPL27A (ribosomal protein L27a)
- RPS18 (ribosomal protein S18)
- CTAGE9 (CTAGE family member 9)
- SLA (Src like adaptor)
- PROM1 (prominin 1)
- CFI (complement factor I)
- N4BP2L1 (NEDD4 binding protein 2 like 1)
- ARSL (arylsulfatase L)
- PGCKA1 (PDCD10 and GCKIII kinases associated 1)
- SUMO3 (small ubiquitin like modifier 3)
- SERPINA7 (serpin family A member 7)
- NFATC3 (nuclear factor of activated T cells 3)
- FZD2 (frizzled class receptor 2)
- B2M (beta-2-microglobulin)
- RPL39 (ribosomal protein L39)
- RPS23 (ribosomal protein S23)
- RPL28 (ribosomal protein L28)
- TVP23B (trans-golgi network vesicle protein 23 homolog B)
- RPS14P3 (ribosomal protein S14 pseudogene 3)
- IL1RAPL2 (interleukin 1 receptor accessory protein like 2)
- BRD7P3 (bromodomain containing 7 pseudogene 3)
- TNFSF12 (TNF superfamily member 12)
- RPLP2 (ribosomal protein lateral stalk subunit P2)
- RGS4 (regulator of G protein signaling 4)
- RPL35 (ribosomal protein L35)
- RPS27 (ribosomal protein S27)
- UBA52 (ubiquitin A-52 residue ribosomal protein fusion product 1)
- TNK1 (tyrosine kinase non receptor 1)
- NIPSNAP2 (nipsnap homolog 2)
- PNMA8A (PNMA family member 8A)
- HJURP (Holliday junction recognition protein)
- PLLP (plasmolipin)
- SLC25A3 (solute carrier family 25 member 3)
- KALRN (kalirin RhoGEF kinase)
- CLEC1A (C-type lectin domain family 1 member A)
- DRD5 (dopamine receptor D5)
- CD101 (CD101 molecule)
- ZNF329 (zinc finger protein 329)
